CPC012 HA1E 6H-BRD-K87909389-10.0
Homo sapiens, Enrichr library LINCS L1000 Chem Pert

Set type: genes differentially expressed after treatment with a drug or compound
Resource: https://clue.io/

Up-regulated or higher (83):
ACOX1, ACSF2, ADAM17, ADCY9, ANGPT2, AOX1, APAF1, APOA1, ASS1, ATN1, ATXN10, ATXN2L, BCKDHB, BCL6, BMAL1, BUB1B, CASQ2, CCDC7, CCND2, CIB2, COPZ1, COX7C, CROCCP3, CTRB2, CYP1A2,
DNPH1, DTX2, DYNC1LI2, ETF1, FASTKD5, FBXL8, GTF2E1, HNF4A, HSPB6, HTR2C, HTR3A, IFT81, IGF2R, IGFALS, IGSF3, IL17RC, IL1RN, ITGA2B, KAZN, KCNA3, KCNQ2, KHSRP, KIF22, KNOP1, LILRA6,
LIMCH1, LPAL2, MAPKBP1, MAPRE3, MLN, NR3C1, NR3C2, NR4A3, NRP1, OLFM1, PLXNB2, PRKCI, PRPF18, PRPF4, PSMB5, PTMA, RBM42, RIPOR1, SEC63, SEPTIN6, SPICE1, SYNRG, TANK, TBC1D1, TG,
TGFB2, TNFRSF25, WASHC3, WFDC8, ZKSCAN4, ZNF493, ZNF512B, ZNF821

Down-regulated or lower (213):
ATP6V0A1, GNA12, DAXX, KIF14, MNAT1, GYPA, RPN1, FGFR2, ZNF586, ALX3, ELF5, WASHC5, AQP1, YJU2, CALM1, PPARG, GTF2E2, ATP2B4, DUS1L, AICDA, CTRL, ASPN, HLA-DRA, ARHGAP25, CASP10,
BRD4, AP3S2, DCAF7, DEPDC5, ELAC1, ACTB, ARSL, DAP, AOPEP, CENPC, FTCD, CCDC59, RAB11B, LYRM1, ZNF638, AMACR, ACAA1, IGSF9B, ARSB, JMJD6, KLHL21, CYP27B1, RECK, CCN2, CASP3,
KHDC4, REX1BD, DEGS1, ANGPTL2, CREBBP, COL4A3, ADAM23, ACO2, GLP2R, LSM14A, CCL5, FBXO38, FOXC2, CYP3A43, CCDC25, CCT6B, CRIM1, CYP4A11, PTK2B, RAB3GAP1, CYLD, PSMD9, GNPDA1, PCM1, PHKG2,
AGRP, ACTG1, COPZ2, EIF5A, COMT, CLP1, EML3, ACTL8, NUS1P3, CTF1, ZNF783, BTG3, ANXA5, AMDHD2, ASB1, CCR9, MUC1, ARIH2, ARPC2, RALA, BICD2, FPR3, NOSIP, MAPKAPK2, DNAJA3,
EML4, RAC2, EIF2B1, CTSH, SQOR, DOC2B, BORA, CLEC7A, ASMTL-AS1, COQ8A, SPAG7, CDC42EP2, ADAM11, CEP85, FBXL12, C3, BNIP3L, HAND2, COL2A1, ABCF1, FAM162A, CSTB, COPS7A, OXA1L, IKBKB,
OPLAH, ABCA1, CCNL1, SKIC2, KIF5C, CSH1, CYBB, DDIT4, CAD, FLOT1, HIKESHI, CARMIL1, DNAI2, DOK5, SORBS3, HDC, OGFRL1, DCAF8, ALOX12, ZNHIT2, CD6, ADCY1, SH3BP5, CAPNS1, FN1,
TP53BP1, DHX29, ARSD, RHOV, DDX3X, STAT3, FGFR1, DKK3, COL9A2, FBXL6, ABCA5, ICAM1, HEG1, NNT, HSPH1, EED, SMNDC1, CD4, JPT2, CD163, ARHGAP44, FDFT1, CCHCR1, CDC25B, AASS,
ILK, CUL4B, LIPA, FAM149B1, SGCB, MAP2K5, RAD9A, GRIN2C, EDNRB, PHGDH, CASP6, C11orf71, CHD7, A1CF, ABCA6, KAT6A, JADE2, CKB, TWF2, HDGFL3, EGFR, PRCP, HEMK1, ARID5B, MYO10,
BCR, PPAT, AUP1, ABCD2, HROB, FAM32A, AKT3, SLC25A14, STAT5B, ADCK2, MELK, DNAL4, GJB1
